Organism: Homo sapiens
Source: Harmonizome dataset LINCS L1000 CMAP Chemical Perturbation Consensus Signatures
Set type: small molecule perturbation
Association: gene-small molecule associations by differential expression of gene following small molecule perturbation
Measurement: gene expression by L1000 assay

Increased expression (9):
HMOX1, HSPD1, HSPA1A, FOS, H2BC12, HSPA6, HSPA8, SERPINH1, GADD45B

Gene set: MD-041
